Lipoic acid_SW480
Homo sapiens, Harmonizome dataset Tahoe Therapeutics Tahoe 100M Perturbation Atlas

Lipoic acid perturbation in SW480 cell line (Tahoe Therapeutics)

Set type: drug perturbation
Association: gene-drug perturbation associations by differential expression of gene following drug perturbation
Measurement: gene expression by RNA-seq

Increased expression (100):
- NKD1 (NKD inhibitor of Wnt signaling pathway 1)
- ROBO2 (roundabout guidance receptor 2)
- CDH13 (cadherin 13)
- INTS6 (integrator complex subunit 6)
- MAML2 (mastermind like transcriptional coactivator 2)
- NFAT5 (nuclear factor of activated T cells 5)
- RAD51B (RAD51 paralog B)
- DST (dystonin)
- EXOC4 (exocyst complex component 4)
- SNTB1 (syntrophin beta 1)
- SPATA13 (spermatogenesis associated 13)
- GMDS (GDP-mannose 4,6-dehydratase)
- IMMP2L (inner mitochondrial membrane peptidase subunit 2)
- CDK6 (cyclin dependent kinase 6)
- ADGRL2 (adhesion G protein-coupled receptor L2)
- WWOX (WW domain containing oxidoreductase)
- SMURF2 (SMAD specific E3 ubiquitin protein ligase 2)
- FTL (ferritin light chain)
- CUX1 (cut like homeobox 1)
- ZBTB20 (zinc finger and BTB domain containing 20)
- NTSR1 (neurotensin receptor 1)
- CTDSPL (CTD small phosphatase like)
- ASPH (aspartate beta-hydroxylase)
- NPAS2 (neuronal PAS domain protein 2)
- FHIT (fragile histidine triad diadenosine triphosphatase)
- AKAP12 (A-kinase anchoring protein 12)
- VOPP1 (VOPP1 WW domain binding protein)
- FNDC3B (fibronectin type III domain containing 3B)
- SKAP1 (src kinase associated phosphoprotein 1)
- IGFBP3 (insulin like growth factor binding protein 3)
- FRMD5 (FERM domain containing 5)
- DCBLD2 (discoidin, CUB and LCCL domain containing 2)
- GRIK5 (glutamate ionotropic receptor kainate type subunit 5)
- YAP1 (Yes1 associated transcriptional regulator)
- NCEH1 (neutral cholesterol ester hydrolase 1)
- SDK1 (sidekick cell adhesion molecule 1)
- UBAP2 (ubiquitin associated protein 2)
- SLC16A3 (solute carrier family 16 member 3)
- SEPTIN9 (septin 9)
- ANO1 (anoctamin 1)
- PCNX4 (pecanex 4)
- MTCL1 (microtubule crosslinking factor 1)
- RPL35A (ribosomal protein L35a)
- GATAD2A (GATA zinc finger domain containing 2A)
- LRMDA (leucine rich melanocyte differentiation associated)
- TRMT11 (tRNA methyltransferase 11)
- AIG1 (androgen induced 1)
- H1-4 (H1.4 linker histone, cluster member)
- MYC (MYC proto-oncogene, bHLH transcription factor)
- PITPNC1 (phosphatidylinositol transfer protein cytoplasmic 1)
- MRPS6 (mitochondrial ribosomal protein S6)
- NOTUM (notum, palmitoleoyl-protein carboxylesterase)
- IGF2 (insulin like growth factor 2)
- PTPRK (protein tyrosine phosphatase receptor type K)
- WDR43 (WD repeat domain 43)
- VKORC1L1 (vitamin K epoxide reductase complex subunit 1L1)
- GSPT1 (G1 to S phase transition 1)
- MBTD1 (mbt domain containing 1)
- AGPAT5 (1-acylglycerol-3-phosphate O-acyltransferase 5)
- KAT6B (lysine acetyltransferase 6B)
- NUDT4 (nudix hydrolase 4)
- PDLIM5 (PDZ and LIM domain 5)
- EPC2 (enhancer of polycomb 2)
- RCOR1 (REST corepressor 1)
- NPAS3 (neuronal PAS domain protein 3)
- DNAJC15 (DnaJ heat shock protein family (Hsp40) member C15)
- MTAP (methylthioadenosine phosphorylase)
- GOLGB1 (golgin B1)
- EGFR (epidermal growth factor receptor)
- BICD1 (BICD cargo adaptor 1)
- NOP56 (NOP56 ribonucleoprotein)
- RABGEF1 (RAB guanine nucleotide exchange factor 1)
- ZNF75D (zinc finger protein 75D)
- SLC2A1 (solute carrier family 2 member 1)
- FTH1 (ferritin heavy chain 1)
- CNKSR3 (CNKSR family member 3)
- COMMD10 (COMM domain containing 10)
- DNAJC3 (DnaJ heat shock protein family (Hsp40) member C3)
- GLI3 (GLI family zinc finger 3)
- BCL2L1 (BCL2 like 1)
- UBN2 (ubinuclein 2)
- TNNC1 (troponin C1, slow skeletal and cardiac type)
- RABGAP1L (RAB GTPase activating protein 1 like)
- ZBTB38 (zinc finger and BTB domain containing 38)
- FOXQ1 (forkhead box Q1)
- SCFD2 (sec1 family domain containing 2)
- RBP1 (retinol binding protein 1)
- LARP4B (La ribonucleoprotein 4B)
- EPHB2 (EPH receptor B2)
- PFN1 (profilin 1)
- SEMA3A (semaphorin 3A)
- HMGA2 (high mobility group AT-hook 2)
- ZCCHC7 (zinc finger CCHC-type containing 7)
- BAG6 (BAG cochaperone 6)
- TGFB1 (transforming growth factor beta 1)
- AXIN2 (axin 2)
- ATXN7L1 (ataxin 7 like 1)
- PMM2 (phosphomannomutase 2)
- SLC39A11 (solute carrier family 39 member 11)
- ZFHX3 (zinc finger homeobox 3)

Decreased expression (100):
GAPDH, HSP90AB1, RPS27A, UBC, AHNAK, EEF2, ENO1, PCBP2, EZR, SLC2A3, POLR2A, NPM1, PTMA, TMSB10, RPL23, OGA, PGK1, ANLN, JUN, ITPR2, HNRNPA2B1, EIF4A2, PKM, TEAD1, ZNF292,
ACTN4, YWHAE, SMC4, RAD21, LOC112694756, EIF4A1, ESYT2, MYH9, MATR3, ARL6IP1, CTNNB1, DIAPH3, TOP2A, HMGB2, MGAT5, RPS3, USP34, KDM3A, RPL4, EMP1, CTNND1, KRT8, CTNNA1, PABPC1, RPL26,
LMO7, RPS24, HSPD1, HNRNPA1, CEMIP2, ARHGEF12, XPO1, PERP, RLF, RPLP1, IFRD1, ZNF638, RBM25, NONO, PPP2R2A, NF1, NAP1L1, ITGB1, VMP1, MARCHF6, PDE8A, ACTG1, HSP90AA1, GBE1, SLC25A36,
RBM39, DNAJC5, P4HA1, ETNK1, RPL5, SET, CANX, TAF1D, ARGLU1, SERPINE1, SERINC3, ZMYND8, USP9X, SLC1A5, NFATC3, RERE, ACTR2, RPS12, RPLP2, NIPBL, SPRED2, SF3B2, GARS1, PRRC2C, DLG1
